Genes Changed In Cerebellum Of 29 Week Old fxSCA7 92Q Mice Vs WT GSE139090
Homo sapiens, Enrichr library HDSigDB Human 2021

Study: GSE139090
Set type: gene signatures collected for Huntington's disease research
Resource: https://www.hdinhd.org/

Genes (424):
ABCA1, ABCC12, ABCC8, ADAM23, AEBP1, AK4, AK4P3, ALDOC, ANK1, ANKRD13A, ANKRD33B, ANKRD34A, ANKRD44, ANKS1B, ANO3, APOBEC1, APOD, APOE, AQP6, ARHGAP20, ARHGAP26, ARHGAP31, ARHGAP5, ARHGEF33, ARL5A,
ARMH4, ARPC1B, ATL2, ATP2A2, ATP2A3, ATP2B2, AUTS2, B3GNT5, BAIAP2, BANP, BCAR1, BDNF, BEAN1, C1QA, C1QB, C1QC, C3, C3AR1, C4A, C4B, C4B_2, CA7, CA8, CA9, CABP2,
CABP7, CACNA1G, CACNA2D2, CACNG2, CALB1, CALM2, CALM3, CAMKK2, CAP2, CAPG, CASP3, CCDC63, CCDC92, CCK, CCL15, CCL18, CCL23, CCL3, CCL3L1, CCL3L3, CD109, CD14, CD180, CD22, CD37,
CD48, CD52, CD68, CD74, CD82, CD84, CD86, CD9, CDKN1C, CEP126, CEP72, CEP76, CERK, CHRDL1, CIRBP, CLEC2L, CLEC7A, CLMN, CLSTN2, CMYA5, CNTNAP5, COL18A1, COL5A1, CORIN, CPNE9,
CREB5, CREG1, CRHR1, CSDC2, CSF1R, CSF2RB, CSF3R, CST7, CTSC, CTSD, CTSH, CTSS, CTSZ, CTTNBP2, CX3CR1, CXCL16, CYBB, CYTH3, CYTH4, DAGLA, DAP, DGKH, DGKZ, DLG2, DLGAP4,
DNER, DOC2B, DOCK2, DPP10, DUSP1, DUSP4, DUSP5, ECE1, EGFL8, EGR4, ELMO1, ELMOD1, EOMES, EPS8L2, ERG28, ERP29, ETV5, FAAP100, FAM107B, FAM117A, FAM131A, FAM174B, FAM220A, FAM220BP, FAM222A,
FAM53B, FAM78B, FAR2, FBLN7, FBXL22, FCER1G, FCGR2A, FCGR2B, FCGR2C, FCRL2, FGF11, FGF7, FLNC, FNDC5, FOS, FOSL2, FOXP4, FYB1, GABBR1, GABBR2, GAD1, GAL3ST3, GARNL3, GCNT1, GFAP,
GFOD1, GNAL, GNAO1, GNG13, GPNMB, GPR63, GPRC5B, GPRC5C, GRIA3, GRID2, GRID2IP, GRIK1, GRM4, GRN, GSKIP, HDAC5, HEXB, HLA-DQB1, HLA-DQB2, HOMER3, HPCAL1, HRK, HTR1B, ICMT, ID2,
IGFBP6, IGSF10, IL20RB, IL22, INPP4A, INPP5A, INPP5D, INSYN1, IPO5, IRF2BPL, IRF8, ITGAM, ITGAX, ITGB2, ITPKA, ITPR1, JUN, KCNAB1, KCNC3, KCND3, KCNG4, KCNIP1, KCNIP4, KCNJ9, KCNMA1,
KCTD12, KIAA1217, KIF5C, KITLG, KSR2, LAG3, LAPTM5, LARGE1, LCN2, LDLRAP1, LENEP, LGALS3, LGALS3BP, LGR6, LHFPL2, LHPP, LHX1, LHX5, LINC02210-CRHR1, LPGAT1, LPL, LRP8, LRRN2, LY86, LY9,
LYZ, MAN2B1, MDFI, MFHAS1, MITF, MLPH, MMP12, MNDA, MPEG1, MPRIP, MT-ND4L, MT-TM, MT-TQ, MT1X, MT2A, MTSS1, MUC3A, MUC3B, MYO10, MYO1F, NAB1, NAB2, NCF2, NCKAP1L, NEK6,
NGFR, NLGN2, NNT, NOMO1, NOMO2, NOMO3, NPAS4, NPHP1, NPR1, NPTN, NPTX1, NPTXR, NR4A1, NR4A2, NR4A3, NSG1, NWD2, OLFML3, OPN3, OSMR, P2RY6, PCDH20, PCDHAC2, PCP2, PCP4,
PCSK1, PCSK6, PDE5A, PDE9A, PDPN, PER2, PIK3CD, PITPNM1, PITPNM3, PKP3, PLAU, PLCB3, PLD4, PLEK, PLEKHD1, PLK5, PLPP6, PLXDC1, POGK, POLR2A, POSTN, PPP1R16B, PPP1R17, PPP4R4, PPTC7,
PRKCG, PRKG1, PRMT8, PSD2, PTPN6, PTPRC, PTPRM, PTPRR, PVALB, PYHIN1, RASAL3, RASGRP1, RDH11, REEP2, RGS7BP, RGS8, RHOBTB2, RMDN3, RNF19B, RORA, RPH3A, RREB1, RYR1, S1PR3, SBK1,
SCN1B, SEMA7A, SERPINA3, SH2D3C, SHANK1, SHANK2, SHISA6, SKOR2, SLC11A1, SLC16A11, SLC1A6, SLC20A1, SLC25A29, SLC41A3, SLC43A3, SLC44A5, SLC5A1, SLC6A17, SLC9A3, SNAP25, SNRK, SOST, SOX4, SPAG5, SPATA13,
SPATA31F1, SPATA31F2P, SPI1, SPRY4, SPTBN2, STAC, STAP2, STK17B, STRIP2, STRN3, SYNDIG1, SYNGR2, SYT7, TAPBP, TENT5C, TEX261, TGFBR1, TH, TLNRD1, TLR7, TM6SF1, TMEM151B, TMEM200B, TNC, TRABD2B,
TREM2, TRIB1, TRIM37, TRIM9, TRPC3, TSPAN11, TTLL5, TUBA8, TYROBP, UBASH3B, UNC13C, UNC93B1, WASHC2A, WASHC2C, WIZ, WSB2, XBP1, XK, XKR4, YWHAH, ZDHHC14, ZKSCAN2, ZNF385C, ZNF512B
